# LJP009 HT29 24H-KIN001-265-10

Organism: Homo sapiens
Source: Enrichr library LINCS L1000 Chem Pert
Set type: genes differentially expressed after treatment with a drug or compound
Resource: https://clue.io/

Up-regulated or higher (89):
WLS, CD163, AOC1, F13A1, SERINC5, QPRT, VAT1, MGST3, MAGED2, RABAC1, GLRX, ELF1, S100A11, IFI27, SH3BGRL, YPEL5, HEPH, IGHMBP2, EHF, CCNG2, STXBP1, SQSTM1, PLA1A, DYNLRB1, HMOX1,
CD55, OPTN, TUBA1A, PIK3C2B, ERBB2, TNFSF10, MTSS1, LAMP2, CTDSP2, IDS, TPP1, IDH1, WDTC1, GRN, NEU1, KLHL24, NPC2, HLA-E, TST, GSN, CAPG, LCN2, ANKRD36B, DDIT4, PIK3IP1,
TRPM4, SLC26A2, TRIM2, WFDC2, PDCD4, SGK1, SNHG32, CST1, AGR2, HOOK2, WIPI1, GLUL, NUPR1, MT1X, UCP2, SOX4, CTSA, HERPUD1, SLC44A4, ANKRD10, ABCG1, SAT1, TM7SF2, RAP1GAP, MMP12,
CASP7, TMSB15A, H2AC25, FOXO4, ETNK1, BACE2, PHGDH, PBXIP1, ERBB3, CLDN7, TOX3, APOD, ACKR3, GULP1

Down-regulated or lower (87):
- CHEK1 (checkpoint kinase 1)
- NOLC1 (nucleolar and coiled-body phosphoprotein 1)
- POLE2 (DNA polymerase epsilon 2, accessory subunit)
- TNC (tenascin C)
- SCG5 (secretogranin V)
- MAL (mal, T cell differentiation protein (MAL blood group))
- NOP16 (NOP16 nucleolar protein)
- PNO1 (partner of NOB1 homolog)
- CCNB2 (cyclin B2)
- NME1 (NME/NM23 nucleoside diphosphate kinase 1)
- CXCL12 (C-X-C motif chemokine ligand 12)
- DLC1 (DLC1 Rho GTPase activating protein)
- PHLDA1 (pleckstrin homology like domain family A member 1)
- CEMIP (cell migration inducing hyaluronidase 1)
- MYC (MYC proto-oncogene, bHLH transcription factor)
- C3 (complement C3)
- AK4 (adenylate kinase 4)
- KCTD12 (potassium channel tetramerization domain containing 12)
- GINS2 (GINS complex subunit 2)
- AKR1C3 (aldo-keto reductase family 1 member C3)
- PPAT (phosphoribosyl pyrophosphate amidotransferase)
- PHLDA2 (pleckstrin homology like domain family A member 2)
- TGFB1 (transforming growth factor beta 1)
- FHL1 (four and a half LIM domains 1)
- LAMB1 (laminin subunit beta 1)
- ID1 (inhibitor of DNA binding 1)
- TFPI2 (tissue factor pathway inhibitor 2)
- NQO1 (NAD(P)H quinone dehydrogenase 1)
- MCM4 (minichromosome maintenance complex component 4)
- SMAD1 (SMAD family member 1)
- LPL (lipoprotein lipase)
- CCNA2 (cyclin A2)
- SERPINB5 (serpin family B member 5)
- MRPL3 (mitochondrial ribosomal protein L3)
- TPX2 (TPX2 microtubule nucleation factor)
- SERPINE2 (serpin family E member 2)
- FOSL1 (FOS like 1, AP-1 transcription factor subunit)
- RAN (RAN, member RAS oncogene family)
- FABP5 (fatty acid binding protein 5)
- AKR1C2 (aldo-keto reductase family 1 member C2)
- HPRT1 (hypoxanthine phosphoribosyltransferase 1)
- TNFRSF21 (TNF receptor superfamily member 21)
- MCM6 (minichromosome maintenance complex component 6)
- FABP4 (fatty acid binding protein 4)
- HACD3 (3-hydroxyacyl-CoA dehydratase 3)
- RIOX2 (ribosomal oxygenase 2)
- STK17A (serine/threonine kinase 17a)
- RFC3 (replication factor C subunit 3)
- DIPK1A (divergent protein kinase domain 1A)
- DUSP6 (dual specificity phosphatase 6)
- PCLAF (PCNA clamp associated factor)
- DUSP2 (dual specificity phosphatase 2)
- MRTO4 (MRT4 homolog, ribosome maturation factor)
- CSE1L (chromosome segregation 1 like)
- AKR1C1 (aldo-keto reductase family 1 member C1)
- PCNA (proliferating cell nuclear antigen)
- SRM (spermidine synthase)
- STEAP3 (STEAP3 metalloreductase)
- RPP40 (ribonuclease P/MRP subunit p40)
- DTL (denticleless E3 ubiquitin protein ligase adapter)
- JPT1 (Jupiter microtubule associated homolog 1)
- BOP1 (BOP1 ribosomal biogenesis factor)
- KIF20A (kinesin family member 20A)
- GPX3 (glutathione peroxidase 3)
- RELN (reelin)
- FLRT2 (fibronectin leucine rich transmembrane protein 2)
- DKK1 (dickkopf Wnt signaling pathway inhibitor 1)
- IGL (immunoglobulin lambda locus)
- PLS3 (plastin 3)
- HSPA8 (heat shock protein family A (Hsp70) member 8)
- PEG10 (paternally expressed 10)
- ADISSP (adipose secreted signaling protein)
- SRSF2 (serine and arginine rich splicing factor 2)
- TRIP13 (thyroid hormone receptor interactor 13)
- ABCE1 (ATP binding cassette subfamily E member 1)
- EIF1AX (eukaryotic translation initiation factor 1A X-linked)
- CPE (carboxypeptidase E)
- RFC2 (replication factor C subunit 2)
- CAV1 (caveolin 1)
- CDK1 (cyclin dependent kinase 1)
- PRPF4 (pre-mRNA splicing tri-snRNP complex factor PRPF4)
- GRWD1 (glutamate rich WD repeat containing 1)
- ODC1 (ornithine decarboxylase 1)
- MCM2 (minichromosome maintenance complex component 2)
- PUS7 (pseudouridine synthase 7)
- PRDX4 (peroxiredoxin 4)
- MCM5 (minichromosome maintenance complex component 5)
